# NKX3-1

Organism: Homo sapiens
Source: Harmonizome dataset LINCS L1000 CMAP CRISPR Knockout Consensus Signatures
Set type: gene perturbation
Association: gene-gene associations by differential expression of gene A following perturbation of gene B
Measurement: gene expression by L1000 assay

NK3 homeobox 1. This gene encodes a homeobox-containing transcription factor. This transcription factor functions as a negative regulator of epithelial cell growth in prostate tissue. Aberrant expression of this gene is associated with prostate tumor progression. Alternate splicing results in multiple transcript variants of this gene. [provided by RefSeq, Jan 2012] (NCBI Entrez Gene Database, 4824)

Increased expression (249):
WDR7, SSBP2, RGS4, DPYD, MT1X, MT1G, CA12, MT1H, MT1HL1, PROS1, ALCAM, MT1E, CYP1B1, MT1F, KRT14, EIF5A, CDCA4, EVI2A, XPO7, SCG5, MT2A, NT5E, TXNL1, GABRP, KRT5,
THBS2, JCHAIN, CHI3L1, PITX3, KRT15, MME, HDAC9, IFIT3, H2AC6, KRT23, IFIT5, TIMM22, CA2, GLUD1, PLAAT4, VTCN1, LY96, RPS27L, CFB, ATP6V1H, SEMA5A, NARS1, SUSD4, COL3A1, TCTA,
GSTO1, PLPPR4, FXYD5, ARMCX2, HTRA1, LGALS3BP, C1orf54, CLTB, PDCD4, OXTR, CMAHP, PDZK1IP1, DOK5, FGG, CAPG, DEFB1, SLC66A2, PF4, KLK10, THY1, TFPI2, FGF1, RGS10, RIPOR2, CYP27B1,
DDX11, SRGN, MZB1, SCGB2A1, XBP1, DCXR, FBP1, XIC, SLC6A14, SCN3A, UROD, PNMA8A, PRKCI, CIAO3, FGB, PDE8B, DIRAS3, RCAN1, ATP6V1D, SCUBE2, DEPP1, ATP6V1A, IFIT2, HK2, EFEMP1,
CALR, ANXA1, ERAP1, TM9SF3, CX3CL1, GDF15, THBS1, FECH, AHNAK2, ANPEP, RTP4, BPIFA1, GMFG, IL2RG, OLFML3, LDOC1, TIMM9, ZFP36L2, NPHS2, VPS4B, MICB, NME1, PPDPF, BBOX1, CRABP2,
WASHC4, CSF2RB, GPX1, CNN3, TRIM22, ETV5, MUC5AC, FCGBP, TMEM140, ZNF217, CXCL10, MCUB, KRT17, SUPV3L1, CDKN1A, TATDN2, AK4, ICAM2, SLC7A1, APOL1, WARS1, IKBKE, GRB7, UBE2L6, SMCO4,
SRC, IQSEC1, VEGFC, NCAN, PLIN2, MFAP3L, ATP5MJ, TUBB2A, CASP10, CFI, PPBP, TCEA1, COPG1, R3HDM1, PLAUR, PLPBP, MBD2, SPRED2, SMYD2, POU2AF1, GBE1, SARS1, ZMAT3, POSTN, HNRNPL,
KLF10, LAMP5, PAK3, SELENOW, BAMBI, UCP2, PBX3, DUSP11, BCAS2, SELL, DIPK1A, GNAS, OAS2, SLIRP, CNOT4, MINPP1, DUOX2, ZNF395, KCTD12, SCPEP1, WWC1, MAL, PLAT, FAM234B, P2RX5,
CLDN8, FHIT, SLC4A4, CYBB, TP53I3, KDSR, DLEU1, ARHGEF6, LAPTM5, LST1, COL5A1, BBLN, NCDN, CTSK, CEP15, KLK7, FMO1, R3HDM4, PTPRO, GLDC, UMOD, JAG2, ADM, COL5A2, DNAJC6,
TCL1A, MYOF, DOCK10, CUTA, PDGFC, EFNB3, VWA5A, FGA, TRIM21, AP2S1, LSM5, PEG3, KLK5, TNFRSF12A, PLA2G4A, GARS1, RASGRP1, CAST, IFIT1, MXRA5, TRIM8, TADA2A, IRF1, PLXNC1

Decreased expression (250):
MAP7, S100P, AGR2, CEACAM6, TSPAN8, HSPB8, GPX3, DES, CITED2, ACKR3, SELENOP, LGR5, ACTA1, BMP4, LGR4, PHACTR2, ATP8A1, PERP, YBX3, TNIP1, GSTA4, AKR1C1, AKR1C2, MFAP4, SPARCL1,
ANXA3, ACTC1, RPS4Y1, TTN, TPD52L1, PTCH1, CLU, CXCL5, SLC1A1, AKR1C3, TBX3, CST1, ALDH1A1, RNASE1, MYH11, ALDH3A1, CXCL1, ZDHHC11, ABCC3, MYO5C, IL13RA2, GUSBP3, KAZN, HPGD, RAD23B,
ENPP2, PLA2G2A, FHL1, AK1, TNNC2, NFATC3, ALDH3A2, FGF13, HOPX, SI, MID1, RPS6KA5, SRSF10, FOXF1, SPRY2, TNNC1, CACNB2, GNA11, SPINK2, TCIM, ETS2, ID2, REV3L, HTATIP2, PROCR,
ELANE, NBPF10, KIF5B, COL4A3, LIMCH1, CD99, ABCB1, KLHL41, CLGN, RNF146, MYL2, FNBP1, CST3, UGT2B17, FABP4, OSR2, WSB1, MN1, MYOT, AMACR, CES1, DST, PLCB4, CYP26B1, TSPAN4,
ITM2A, MGP, RBPMS, ACE2, DKFZP586I1420, CADM1, PCSK5, APOA1, TBL1X, IMPA2, ARGLU1, HSPG2, CST7, BTBD3, CA3, S100A12, SVIL, CUX1, AKR1B10, FBN2, CPA3, DKK2, ABCG1, GPM6A, ME1,
PLN, CFD, MYH2, MB, SLCO4A1, CD46, RNFT1, PRUNE2, CKM, FZD5, GDE1, CST4, ELP1, RHOBTB3, GLUL, GPR37, MYH3, MAP3K5, KRT20, KDM5D, AOPEP, PON3, UCKL1, SYPL1, SEPTIN10,
NKTR, AUTS2, CXCL3, SLC27A2, THBS4, PAGE4, ATXN1, RHOB, TMPRSS11E, BMP2, RPL10, PRKCZ, CEP350, TFF1, MET, MYLIP, RESF1, SEMA6A, SRSF7, GRB14, PDLIM5, CCL2, ANGPT1, CHRDL1, CCL4,
ATP2A2, DIXDC1, REG3A, PRKCB, PIR, SRSF1, RBPJ, CAVIN2, C1QTNF3, DACH1, HOXA10, TGFBI, MGST3, TNNI2, IFNGR1, CXCL6, PDZK1, PLCB3, HBB, PMP22, DUSP1, TRPA1, MYBPC1, IL11, AKAP7,
PSMD4, SYNE1, SMPX, CD34, KANK2, PILRB, PNISR, ALDH2, CSRP3, SLC26A2, MERTK, DNMT3A, SPON1, ZKSCAN1, BAG2, MYL1, FXYD6, CDS1, APMAP, TPM3, TAGLN, ANXA6, FILIP1L, HNRNPH3, RAB40B,
GABRE, PTGS2, MYBPC2, XCL1, PNN, ACTG2, NIT1, CALML4, TNC, FUT9, ACTN2, PELO, ARL6IP5, ACADVL, USP13, SLC12A2, LPP, ASPH, BCLAF1, SLC38A1, PTK2, LPCAT1, ARID1A, ZBTB35, ZBTB20

Link: https://ncbi.nlm.nih.gov/gene/4824
